Studies Pml Rarα Fusion GSE126720 1
Homo sapiens, Enrichr library RNAseq Automatic GEO Signatures Human

Study: GSE126720
Set type: genes differentially expressed between conditions of a GEO RNA-seq study

Up-regulated or higher (250):
PRMT1, MLC1, MRPL24, SUCNR1, ADAT2, RET, GAA, MCRIP1, ANPEP, CXorf38, EBF3, PGAM1, C4orf46, COL23A1, VDAC1, MRC2, NCS1, PRSS21, COASY, MAZ, PAICS, RP11-315D16.2, HDHD5, NAT14, HSPG2,
STX10, CLEC11A, MAN2B1, SDHAF3, TNFAIP8, SPRY1, CDC42SE2, CCL5, EMID1, PLTP, PPIB, PDIA4, HAGHL, C2orf68, HMGCS1, SH3GLB2, CYTL1, STAR, SDR39U1, CTSG, DNPH1, NUP210, LSS, TEDC2, AHCY,
FAR2, PNKD, AGRN, LGALS12, SLC75A1, ETS1, HMGCR, NHP2, PTMA, MEIOC, SERBP1, GOLGA8CP, LDHA, TMED10, IFITM1, RPL5, PHACTR3, LENG8, WNT10B, ANKRD55, P2RX1, EBP, NLRP3, TUFM, SEPTIN5,
MCM3, BLMH, SCD, CUTA, ERVMER34-1, PYGL, CREBZF, DDX39A, PTPN3, ANXA8, CHST13, PRTN3, GOLGA8G, FASTKD4, ABCA1, SLC20A1, NPM3, MPO, ERO1A, LDLR, MICALL2, NAA80, FGFR4, PLPPR3, CBX5,
EIF5A, FASN, NREP, SLC17A9, CSNK1E, CHID1, SF3B5, COLGALT1, F3, NUDCD2, GOLGA8EP, PALM2AKAP2, GNL3, MSMO1, PODXL2, GFI1, GNG4, PRCP, GAL, CDCA4, FGFBP3, TENT5C, FADS2, PPP1CC, PM20D2,
COMTD1, POLR2H, PET117, DMAC1, POLR3G, PRDX4, AL513122.2, ETV6, PDE4A, TMEM170B, CD38, CTDSP1, ADGRL1, MEGF6, ARL4A, ANXA8L1, CITED2, SDC4, PDE9A, TUBB4A, P4HB, CFL2, MDH2, MAN2C1, HNRNPDL,
CD320, NSUN5P1, SH3D19, PGGHG, EID1, NPM1, SLC29A2, DIMT1, VARS1, DEAF1, NFE2L3, RAC3, CS, GSN, CTSH, STK17B, ZNF580, TMEM129, TAF1D, TENT5A, MAGEF1, FSCN1, PPT2, TRAP1, MRPL42,
ENTR1, ZDHHC8, QPCTL, DPP7, CDC42EP3, SQLE, HSPB1, TNFAIP3, E2F1, CD151, ATP2B1, SDC1, PPA1, TRMT11, MCM7, TXNDC5, MAPK6, ARHGDIA, IFITM2, ASIC1, TOMM20, APRT, INSIG1, IDI1, RNASE2,
EIF4E, TMSB4X, FDPS, DUS1L, ANKRD27, COA4, PLA2G3, GPX1, VMA21, GCNT2, ADM, NME4, LPL, TP53I11, PRDM8, PPT1, CXCL10, SLC25A23, MS4A3, GOLGA8F, MYC, MOGS, CDCA7, AZU1, VKORC1,
ENC1, TNFSF13B, DHCR7, DNAJB5, MTSS2, CALR, DIAPH1, NSUN5P2, SREBF1, IRF2BP2, GJA1, COL2A1, SLC37A4, FDFT1, TRIAP1, SNRPA1, OPN1SW, HDGF, PDIA5, POGLUT2, IGSF8, SRGN, PTGER4, ATP1B1, SUMF2

Down-regulated or lower (250):
SEC16A, NEK1, IFI16, TLCD4, TRAPPC1, SAMD9L, NCAPG, SKIL, SQSTM1, TM6SF1, MT1X, POLD4, BRPF3, LY96, COL9A2, RNFT1, ACKR2, PANX2, TASOR, HMMR, KIF14, FBXL13, IQCE, AP5Z1, IDS,
ITPR2, CHORDC1, MTCL3, SLC30A1, PARP4, RASGRP2, CABLES2, SLC16A6, MYH9, RFX3, RIMBP3, TMEM87B, GSE1, SLF2, ELF4, DYNC2H1, ARHGAP27, CXCR2, ANTXR1, PLEKHA5, ACTR10, ZFHX2, HSPH1, ABAT, LFNG,
FYB1, SKAP2, MSH3, C22orf46P, GABRG1, GIMAP6, KIF4A, MYO1F, TACC1, EGF, SMARCA2, AKR1C3, KLHL6, S100P, NIBAN1, VSIR, HMGB2, CES1, PHACTR2, PPP1R10, WASHC2C, ANXA2, BCAN, TMC8, ZMIZ1,
DLG5, SLC24A1, SMCR8, PLCB2, SPTAN1, ABHD4, ID3, PGD, PSAP, GOLM2, LAPTM5, AKIRIN1, C11orf21, PCK2, SLC25A24, CENPE, AKNA, ECM1, SQOR, MS4A4A, NUTM2D, DYNC1I1, MT1F, ATP10D, IFI35,
LAMB3, CD84, KRCC1, FYN, FMN1, GNAI2, HDAC1, CDK19, SH3PXD2A, AKR1C1, ANXA5, SPTA1, DBN1, LRRK2, CTSD, SAMD9, FOXP4, PKN1, DNAJA1, TIPE2, DTX3L, TRIM16L, ADAM28, SLC43A2, NIPAL2,
TRIM16, ITGB5, TMC6, CHD9, ABCD1, C16orf54, SH3BP2, FAABTP, AACS, MIDN, CDIPT, TRIM44, ZNF385A, ALOX5AP, FTL, NEDD4, KLHL3, STXBP6, KIF21B, LASP1, TDRD7, NEO1, RAC2, DNAJB1, PHGDH,
SCAMP5, IRAG1, JHY, ITSN1, CLIP4, NCF1, PIR, PADI4, SPATS2L, SLC48A1, CLU, HTRA3, PLEKHO2, VANGL1, CARD6, AKAP13, GPR35, CXXC5, ARAF, GEN1, FTH1, CHGB, NINJ2, SWAP70, MAVS,
IGF2R, REST, DNASE1, VPS50, PPID, FGD3, FGR, ARID4A, PRAM1, WDFY4, GPAT3, NCOA2, TNFAIP2, FBXL17, PLEKHM1, EPB41L5, SEPTIN1, FNBP1, C5AR1, DZIP3, WASHC2A, CYTH4, TOGARAM2, SH3BP1, INAVA,
PECAM1, SLCO3A1, TMEM131, GLTP, ERCC6, SEL1L3, HMOX1, GBA1, ACOT11, FBXL3, LMNB1, NOTCH1, HERC5, SPP1, TLR9, NCF1B, FLT4, NLRP12, ZBED1P1, DHFRP1, LMO7, FAM13B, FBXO28, TRIM26, MYO5A,
ZNF469, ATN1, TLN2, CRIPTO, AMBP, CCDC88B, UBE3B, NQO2, MT2A, NCF2, AC005077.14, PLGRKT, CD300C, DYNC1I2, ZBTB40, GFI1B, LMTK2, NLRC3, TREML2, ASB2, NCF1C, TMEM79, FERMT3, NQO1, SDSL
